Interferon beta-1a DB00060 human GSE26104 sample 3186
Homo sapiens, Enrichr library Drug Perturbations from GEO

Study: GSE26104
Set type: genes differentially expressed after treatment with a drug or compound
Resource: http://www.ncbi.nlm.nih.gov/geo/

Up-regulated or higher (418):
ABI3, ACP2, ADA, ADAMDEC1, ADAR, ADM, AEN, AGRN, AIM2, ANKRD22, ANXA4, APOBEC3A, APOBEC3B, APOBEC3G, APOL1, APOL3, APOL6, ARL5B, ATF3, ATP2B1-AS1, AXL, BABAM2-AS1, BAG1, BAK1, BATF2,
BATF3, BCL10, BCL2A1, BHLHE40, BLVRA, BLZF1, BORA, BST2, C14ORF181, C1QA, C1QB, C1QC, C2, C3AR1, C9orf72, CALHM6, CAMK2D, CARD6, CASP5, CASP7, CBR1, CCDC146, CCL2, CCL20, CCL3,
CCL4, CCL7, CCL8, CCR1, CCR5, CCRL2, CD274, CD38, CD83, CDC42EP2, CDKN1A, CDKN1C, CHMP5, CKB, CKS2, CLIC2, CMKLR1, CMPK2, CMTR1, CNP, COXFA4L3, CSRNP1, CTSL, CTSLP8, CUL1,
CXCL10, CXCL11, CXCL2, CXCL3, CXCL8, CYP51A1, CYSTM1, DDB2, DDX60, DDX60L, DEFB1, DHCR24, DHX58, DISC1, DNAJA1, DNAJA4, DNAJB4, DRAP1, DTX3L, DUSP1, DUSP2, DUSP5, EGR1, EGR2, EGR3,
EIF2AK2, EMP1, ENPP2, EPB41L3, EPHB2, EPS8, EPSTI1, EREG, ERICH3, ETNK1, ETV7, EZR, F3, FAM225A, FAM8A1, FANCL, FAS, FBXO6, FCGR1BP, FCGR1CP, FCGR2C, FCGR3A, FCGR3B, FFAR2, FGF16,
FMNL2, FOS, FOSL1, FPR2, FPR3, FRMD3, FUT4, G0S2, GAS6, GBP1, GBP1P1, GBP2, GBP3, GBP4, GBP5, GCH1, GK3, GMPR, GNB4, GNGT2, GPBAR1, GPD2, GPR18, GPR84, GTPBP2,
H1-0, H2AC19, H2BC21, HBEGF, HCAR3, HEG1, HELB, HELZ2, HERC5, HERC6, HES4, HESX1, HLA-DRB3, HOXA1, HPSE, HSH2D, HSPA1B, HSPB1, HSPH1, ICAM2, ID1, IDO1, IER3, IER5, IFI16,
IFI27, IFI35, IFI44, IFI44L, IFI6, IFIH1, IFIT1, IFIT2, IFIT3, IFIT5, IFITM1, IFITM2, IFITM3, IGF2BP3, IL15RA, IL1B, IL1RN, IL3RA, IL6, INSIG1, IRF7, ISG15, ISG20, ITGA4, JAK2,
JUP, KCNJ2, KCTD14, KDM1B, KDM7A, KIAA1958, KIR2DL4, KLF10, KLF11, KLF4, KLHDC7B, KMO, LACC1, LAG3, LAIR1, LAMP3, LAP3, LGALS3BP, LGALS9, LILRB1, LILRB4, LINC00537, LOC100132884, LOC100505584, LOC100506325,
LOC100506831, LOC101927027, LOC399900, LOC729810, LRRCC1, LY6E, MAFB, MAFF, MAIP1, MAP3K7CL, MARCKS, MARCO, MASTL, MEFV, MIR155HG, MIR22HG, MOV10, MRPL42, MS4A4A, MS4A7, MSR1, MT1H, MT1HL1, MT2A, MTHFD2,
MX1, MX2, MXD1, MYOF, NAMPT, NAPA, NCOA7, NDC80, NDN, NEXN, NFE2L3, NFIL3, NFKBIZ, NIBAN1, NLRP3, NMI, NQO2, NR4A2, NRIP1, NT5C3A, OAS1, OAS2, OAS3, OASL, OSBPL1A,
OTOF, P2RY12, P2RY2, P2RY6, PALM2AKAP2, PARP11, PARP12, PARP14, PARP9, PATL1, PCGF5, PFKFB3, PGAP1, PHACTR2, PHLDA2, PIK3AP1, PIM3, PIWIL4, PLAC8, PLAGL2, PLK2, PLSCR1, PNPT1, PPIF, PPM1K,
PPP1R15A, PRMT2IP, PRXL2C, PSMA4, PSMB9, PSME2, PSTPIP2, PTGS2, PTP4A3, PTX3, RAB39A, RASGEF1B, RBBP8, RGL1, RHOB, RIGI, RIN2, RIPK2, RNF19B, RNF213, RRAS, RRM2, RSAD2, RTL5, RTP4,
RUMY4, SAMD4A, SAMD9, SAMD9L, SASH1, SCARB2, SCO2, SECTM1, SERPINB9, SERPINB9P1, SERPING1, SH2B2, SHFL, SIGLEC1, SIK1, SIPA1L2, SLAMF7, SLC25A19, SLC27A3, SLC31A2, SLC38A5, SLC6A12, SLFN5, SNN, SOD2,
SP110, SPATS2L, SPTLC2, SQLE, SSB, ST3GAL5, STAC3, STAP1, STARD4, STAT1, STAT2, TAF1B, TAF5LP1, TAP1, TAP2, TCF7L2, TCN2, TDRD7, TFEC, TGM1, THBD, TLR7, TMEM140, TMEM255A, TMEM268,
TMEM51, TMTC1, TNF, TNFAIP3, TNFAIP6, TNFSF10, TOMM40L, TOR1B, TRANK1, TRIM14, TRIM21, TRIM22, TRIM38, TRIM5, TRIM6-TRIM34, TTC7B, TUFT1, TYMP, UBE2L6, UBE2S, USP18, USP30-AS1, UTRN, VAMP5, VMP1,
VRK2, VSIG10L, WARS1, WDFY1, XAF1, XRN1, YRDC, ZBP1, ZBTB21, ZC3H12A, ZCCHC2, ZFP36, ZFY, ZNF684, ZNF702P, ZNFX1, ZNG1A, ZNG1F

Down-regulated or lower (181):
TRBV7-8, RPS23, KRT10, GNG2, HCG11, TRBV27, ITGAE, KBTBD7, SLC26A11, MYL9, CLEC5A, CDA, SPHAR, QARS, PCSK5, SLC27A1, GPR27, FADS3, ZNF581, ZP3, EIF4B, TDRD9, VNN1, VNN2, RPS10,
ANKRD36B, FOLR3, PKIG, LOC100507376, SORL1, GPR160, DANCR, PRKAR2B, EIF2D, DPY19L3, IRS2, CACNA2D3, ZNF395, RAB4A, LINC00294, CLEC1B, SLC25A6, CYBRD1, RFLNB, ABCG1, NLRP12, SIGLEC17P, DPEP2, ZBTB16, FCER1A,
LINC01002, PADI4, ACP5, QPCT, C12orf57, NINJ2, LOC101928307, FGFBP2, ZNF23, NRGN, ADGRE3, NOG, RPS4XP6, NLRC3, FBL, TM6SF1, GPR34, PLPP6, KLRB1, POMZP3, MCEMP1, LOC100506162, EEF1B2, PECR, CMTM2,
VIPR1, CRTAP, CYP27A1, DDX11L2, SPATC1L, RBP7, F13A1, LRRC37A2, PITPNA-AS1, FAIM, GNAZ, CAVIN2, SH3BGRL2, CYP1B1, PABPC4, MAGEF1, LOC100129550, PALLD, ADGRD1, PDLIM1, TREML1, TUBB1, MTARC1, RPH3A, EOMES,
CLEC3B, IL18R1, RUBCNL, SNURF, HLA-DQB1, PGA4, LOC100506922, LGALS12, ADAMTS5, DGAT2, LOC100506948, NAP1L1, RPL10L, CPAMD8, CPNE2, PF4, LAX1, SPARC, VSIG4, LOC100132352, TTC3, MGAM, LOC100505608, CD19, APCDD1,
IL7R, WDR54, SLC46A2, OLIG1, TMEM14C, LTA4H, PPP1R14A, ST6GALNAC3, WLS, GNG11, CRIP1, ABHD14B, HNRNPU, IL18, EIF3L, LSR, TRIM73, VPS51, LOC100272216, LOC439911, CYREN, EEF2, LOC100510495, FAM216A, PROK2,
ZBED3, NT5DC1, SNHG19, PDIK1L, BRI3BP, CNIH1, CXXC5, GGTA1P, AKR1B1, ELOVL7, FCMR, NDRG3, RPL15, LINC00926, CD1C, ZNF431, PF4V1, CRIP2, CATSPER1, PCYOX1, GPX3, ST20, ZNF786, APEX1, ANP32A-IT1,
CD79A, TMEM91, P2RX5, PPBP, CCL5, FCRLA
